# CRCGN009_HEPG2_24H:L13

Organism: Homo sapiens
Source: Harmonizome dataset Carcinogenome Chemical Perturbation Carcinogenicity Signatures
Set type: small molecule perturbation
Association: gene-small molecule perturbation associations by differential expression of gene following small molecule perturbation
Measurement: gene expression by L1000 assay

ethinyl estradiol 39.8 um perturbation at 24 h in HEPG2 (Carcinogenome)

Increased expression (1000):
TRHR, FOXN1, WNT3, DENND2D, ANKS1B, KRT36, KCNA2, CPLX2, LGALS13, GSC2, HTR1B, LRRC3, MC3R, TAAR2, KCNV2, MSRA, RELB, PRDM5, IL1B, BPY2B, MROH7, MAPK4, FOXE3, TCP10L, INPP4B,
DRD1, MAMLD1, TREH, NPBWR2, TAC4, GML, EMX1, LCN1, PHYHIP, GRK1, UBQLN2, KCNK1, DFFB, CCDC9, GABRD, KCNC1, OR3A1, FRS2, SHOX, POU3F3, JPH3, CHRM2, KIF26B, ADM2, TRPM6,
KCNH4, EVC, GRIK3, GRIK4, ADAM20, CBR3, GPR173, KLHL21, TMEM223, PCDHGA11, CAMK1G, DGKI, DGKB, SNTG2, MYLK, IKZF4, ATP1A3, BMP3, CRYGA, GNG13, OR1D4, ZNF343, MCOLN1, MTA2, KCNIP2,
RPS6KA6, BSN, WRNIP1, TPSD1, IRS4, TGFB3, SIRT4, PHKG2, BCL7B, EFNA2, CACNA1E, SLC22A13, PAX7, OR2J3, TEF, BACE2, ADRB2, SPATA31A3, ADGRE5, RXFP3, TP73, SLC6A5, NR1H2, PDE6A, MLLT11,
ABCC5, DNM1, COL4A1, GJA9, SRY, COL19A1, GPR6, TAS2R3, ADAM30, E2F2, FOXD2, FOXD3, GNAI1, KIT, GHSR, AGL, CATSPERG, SCRT1, OR11A1, PPIL6, CCDC92, OVOL3, BRSK2, RPL39L, MNAT1,
CACNG2, ATP2B3, GLI2, C2CD2, GPR132, ASIC4, ASIC3, ASIC2, PTK2B, CDKL2, SH3BP5, PAPOLB, ANO1, GIPR, SLC2A4, CEACAM4, HEYL, TRPC7, ALX4, AANAT, MCHR1, OR10H2, CARMIL1, CIAO3, PLSCR2,
UCP3, LIM2, ABHD8, OR1E2, NECAB2, ST7L, CAMK2A, XCR1, OR7A10, MCPH1, MELTF, LSR, QPCTL, KISS1, CRYBA1, ADCY10, ETV1, ULBP1, S1PR2, KDM4D, DUSP21, GUCA1B, ZNF221, GRIA4, GPR162,
SNAI1, CACNA1B, NTNG2, HTR1A, KCND1, SLC12A5, PARD6B, KRT37, SUV39H2, CFAP46, RCVRN, CASS4, OCM2, RAB3D, SCN2A, FGF16, GFRA2, STMN3, GFOD1, ATXN3L, SLC24A4, BMP15, APBA1, ATP1B4, PAX8,
NOX3, NPHP1, KIF24, TAS2R13, ELOA2, GNAT2, BMP8B, CDH20, CAPN11, OR10J1, CCIN, CRYBA4, REM1, AJAP1, RAB40A, ZNF507, OPN1SW, KRTAP2-3, CCDC134, PRH1-TAS2R14, PDE11A, PITPNM3, ZNF778, KANSL3, GABRQ,
OPRL1, RGL4, DYNLT3, PRKN, PRSS50, GPR50, CCDC177, SOX30, ELL, SCN2B, DLGAP2, LIPE, DEFB126, CLDN14, SYN1, IFNW1, OR5I1, MYT1L, FMNL1, ZNF585B, MS4A2, BMP10, ADAM29, DAGLA, CRHR2,
DLX6, KLK15, SH2D3C, UNC5C, TSSK1B, FKBP6, TAS2R7, C5AR2, CCDC57, CABP5, TACR3, PDE7B, YIF1B, AFF2, MYO3A, ADRB1, PPIAL4H, B3GALT5, LBX1, ADAM18, CCT8L2, CACNB4, VENTX, MLNR, FOXH1,
IL12A, B4GALNT1, LRIT1, SHH, HES2, TRIM11, ACTL7B, PRAMEF13, ANKRD34C, CCDC87, TRIM46, PPP1R2C, VWA7, H2AP, CCKAR, CENPO, BTNL2, SLC22A11, PCDHGC3, FBXO24, GRM5, OR3A2, CSRNP3, RNASE12, NRDE2,
ZFR2, SRC, CCDC70, APOL5, DOT1L, LMTK2, ASCL3, POU6F2, PDHA2, TNFSF11, OR1A2, CRYBB1, KCNJ10, SCN3A, KCNAB1, HIC1, PYGO1, GPR68, ATP8B3, BFSP1, IFNA8, LAGE3, HOXB8, SCN8A, NPAP1,
CAMKV, OR1G1, TUBA8, AVPR1A, ZBTB6, DDX4, PRDM9, OR2F2, HTR3B, CNKSR2, SYNE1, CCL2, CASP2, HS3ST3B1, ABCC9, PITX3, MTNR1A, JHY, OPRM1, DRD3, KCNH1, IQSEC2, DNAAF8, NEURL1, HCN4,
SPIN2A, GRIN2B, MOGAT3, CEP41, GFM1, OR2B6, CBX2, ZNF550, CABP2, GRM6, MTMR7, NFKB2, SLC13A4, UCN, IMPG1, GUCY2F, FOXL1, PHF24, KCNE1, RAVER2, MAP3K10, STXBP5L, GNAT3, CRB1, SLC34A1,
NTSR1, AIPL1, TEX12, MSH4, H4C7, JAK3, PRKCD, GABRA4, EDDM3B, CHRNE, AMHR2, AGBL3, GRIN2D, GLRA1, TDRKH, KNL1, TRPC5, LINC02854, OR7A17, MTNR1B, SLC5A2, GFRA4, KRT32, RNF208, CDX4,
ZNF442, ANGPT4, AFF3, MMP27, OMP, MPIG6B, BCL2, COQ8B, SOX21, DRD4, SLC5A4, RFX1, NEU3, DYRK1B, TEX28, SNCB, CBL, P4HTM, SLC25A30, GPR135, FRMPD4, FKRP, KITLG, KCNC4, FZD8,
ZNF225, MRLN, NPY4R2, PPEF2, ZNF235, SEMA7A, PAQR5, PRKCG, RFX3, CHRNB3, FAM90A1, SCN1A, KCNAB3, EMC10, ASH1L, DMRT1, KRTAP1-3, BAD, OR7C2, INPP4A, PRMT8, EXOC6B, PLEKHH3, FAM76A, SSTR1,
TNP2, KCNQ4, FAM135A, NEUROG3, RNF32, OR1E1, SLC9A3, PBOV1, LY6G5C, POU3F4, MTMR10, KCNA10, OR2J2, TCF15, HCRTR1, ALX3, ULK1, ADAM11, NAP1L2, SCN3B, CMA1, LRRTM2, EDA, RBMXL2, OR2W1,
ADGB, EPHB1, ACOXL, P2RY4, PDE1B, CHRNA6, LINC02210-CRHR1, RGSL1, ADPRH, G6PC2, GUCY1A2, GPX5, KRT35, FFAR3, KIAA0513, FSTL4, LCOR, ACR, GCM2, IQSEC3, PAX4, BUB1B-PAK6, PRDM8, CHRNA10, S1PR5,
FBXO41, GPR25, PDZD7, RIBC2, P2RX6, CNTN5, NMUR1, PRRG2, ZNF446, GP6, RAX, A4GALT, DPF1, SIGLEC8, GCNT4, FGF22, MAGEB3, HRH4, GPR63, BTG4, OSBPL7, CDY1, SLC14A2, CHRM5, KCNJ9,
SPICE1, CRISP1, ZNF674, TTC21B, CHRND, ZNF391, CTAGE1, KIR3DL3, TESPA1, GABRB2, OR10C1, NTN1, PPP1R3A, PDE10A, OPN1MW3, CNGA1, ST8SIA2, CAMK2B, NYX, JPH2, BRME1, MGAM2, DHX29, CLCN1, KIF5A,
MLLT1, AKAP5, CYSLTR2, GAD2, ZNF613, GTPBP10, SYNGR3, FRAS1, COLQ, PRDM11, APBB3, ZNF407, CYLC2, SPATA6L, SYN3, PRKACG, SPMAP2, AMN, HAND2, TLR6, CHRNB4, POU4F3, IL36A, OR2H1, CETP,
GOLGA6B, MS4A5, CACNG3, HTR1D, AP4E1, SLC6A7, KCNK13, LOC107985101, CCR3, FAAP20, GRWD1, RPE65, TRPV5, MAGEB4, SYNGR4, SLC1A6, FCRLB, AGAP2, MYH15, UNC93A, ADRA1D, PLA2R1, MSI1, HTR6, TSBP1,
ARHGEF38, SLITRK2, GRM7, SCN1B, NRL, GPR12, NR2C2, SPATA17, PRRG3, PRND, HOXA10, OPRK1, PCDH11X, ADAMTS6, RTEL1, TESMIN, TMLHE, NCDN, FSCN2, GPR176, LOC124906280, SPO11, TTC22, RBMY1J, MYO16,
NMNAT2, SCN10A, AGO4, INSRR, MC5R, GALR3, FGF6, LOXL1, RFPL1, A4GNT, HOXA3, PRKG1, SSTR4, OR2B2, SZT2, CRYGB, PCDHB1, SOX1, PRKCE, FRS3, GDF10, ZNF510, HTR1E, FASLG, OR7C1,
ANP32D, DIPK2B, NDST3, CCDC121, GPR88, HTR7, EFR3B, NPVF, TAAR5, MC2R, CFAP74, ST8SIA3, TMOD2, PFKFB4, THAP9, TRPC3, SLC8A1, GPR52, ZBTB39, TRIM49B, KIR2DL4, IKZF3, KCNJ4, CTNNA3, WNT1,
IFNA5, KIR3DL1, ANO3, HOXD12, PCDHA10, OR2S2, POU6F1, CNTN6, POPDC2, IFNA6, FUT2, GP5, NCR1, BRDT, CASR, PRRX1, GRK4, HTR4, N4BP3, CRX, NEUROD2, ZIC4, MEF2B, RUSC2, PCDHGA1,
TAF6L, TOM1L2, CD200R1, GRM2, KMT2D, STAT2, DGKQ, OR1A1, IL1RAPL2, PURG, CDH8, ZNF81, CAPN6, GJA5, GPR31, FN3K, FSHR, NTN3, BTBD8, HPCAL4, NSUN7, NPY2R, ADAMTS20, TAS2R9, ZNF157,
UBQLN3, PTPRS, CDK5R1, AQP6, SARDH, OR10H3, SLC4A5, OR7E24, OR1D2, HTR2C, ANO10, SLC8A2, ADAMTS7, PTH1R, SLC7A4, EHMT1, SCAI, BMP8A, LOC128966622, GCM1, JADE2, SPINT4, GPRIN1, POU3F1, TEX13B,
OPCML, RLBP1, KRTAP5-3, PTTG2, DOC2B, ZNF780B, ZCWPW1, ICAM5, NTRK3, MAGIX, COL14A1, CBARP, OXCT2, CYP3A43, OPRPN, EDDM3A, EZH1, ITGA9, BRS3, CACNA1F, PACS1, FBXL8, GJB4, ERCC6, ADAM7,
GPR45, GRID2, SV2B, TANC2, ZNF75D, KRT33B, CFAP43, TNN, ZNF80, KSR1, DRD5, KCNJ12, PACC1, TAS2R8, EFCAB6, GHRHR, GHR, TRPV4, DLGAP1, GFER, SLC18A3, LRTM1, HLCS, OPRD1, KCNQ2,
CFAP68, PAX1, CYSLTR1, NR5A1, GABRR1, GK2, FNDC8, NHERF4, GNAT1, CABP1, LGALS14, IL5RA, HSFX2, LCN2, TEX13A, CETN1, FZD7, AMELX, MAP3K13, MEF2C, NR6A1, P2RX2, CDKL5, ZNF154, CAMK4,
ZNF471, LOC102725023, LDHAL6B, DRD2, PPP4R4, ASIC1, EEF1AKMT4-ECE2, ZBTB7B, GPR21, RGS14, ZNF480, MAGEC3, MINDY1, RPA4, MROH9, HOXA6, SHC3, SLC30A4, ZNF592, ETV3, CHRNA4, CMKLR1, SYN2, OR12D3, TAS2R4,
FRMD1, TMEM151B, CASP10, PAPPA2, PSPN, TLX3, KLF15, GPR17, ZBP1, NKX2-5, CACNA1C, ONECUT1, ADAM22, MYOG, NPFF, CCDC33, CLMN, FGF8, NOCT, SLC25A31, TAS2R16, IDUA, CDON, DRC11, MAPK8,
MAGEL2, MAGEB1, MED9, CYTH4, SLC66A3, GALNT8, TLN2, CNTNAP3B, ACRV1, BCO1, ALOXE3, KRT38, CLDN17, CARD14, MMP17, SAMD4B, PIP5K1C, CYP2F1, ADGRB1, GNRHR, CCDC144A, DGKG, POU1F1, HTR2A, KCNB2,
SMAD3, LHX3, DOK3, NRG2, NLRP1, ADAM21, SNAP25, TSHR, KRTAP1-1, SYT1, GRM1, PCNX2, ADTRP, SIGLEC5, PPP1R37, PKDREJ, SH3TC2, SLC52A1, RAPGEF1, CXCR1, PDE6C, OVOL1, STON1-GTF2A1L, ZXDA, NECTIN1,
CDH9, SERPINB10, GALR1, POM121L2, PDGFRB, AMBN, PPARGC1B, RNF17, GCGR, CASK, ST8SIA5, PHF14, CSF3R, GLP2R, NKX2-8, ASCL2, PORCN, LRP1B, PLA2G2E, RAC2, GPR3, ZNF639, TCEANC2, RAPSN, TG,
SYCP1, KCNA1, ZNF821, CACNG1, LOC100652777, ACTN2, ZBTB33, RASSF9, LYZL6, PTGER1, AVPR2, DKKL1, NOVA2, TULP2, SUV39H1, HPCA, B3GALT1, ZNF280B, TIAM1, ADRA1A, PCDHB6, ADRA2B, HHLA1, CNGB1, ADRA1B,
HOXD3, TFDP3, CDC14A, FAM13C, GNRH1, ROM1, USP19, CCDC82, IFNA1, BRF1, AIRE, HOXA2, FAM53B, HNF4G, PLA2G2F, PARP11, CLBA1, NOL10, ERN1, FBXW10B, PGK2, CALY, FGF23, NMBR, TLL2

Decreased expression (1000):
NIT1, MRPS16, TMEM109, DFFA, TM9SF2, RPIA, TWF2, SLC7A5, LPGAT1, TIMM9, LBR, PUF60, COG2, NFKBIA, IARS2, STUB1, EXOSC8, SLC35A1, FABP5, TOPBP1, DECR1, AURKB, STMN1, B4GAT1, PAFAH1B3,
CCNB1, PRCP, RPS6KA1, DCK, CGRRF1, PIK3R4, CPSF4, FAH, PARP1, MACF1, CDC25B, PTPN1, PDLIM1, NT5DC2, MRTO4, ABCE1, CETN3, POGLUT2, FASTKD5, NUP93, NECAP2, AKR7A2, SAE1, UBE3C, SLC25A32,
WASHC5, USP1, MRPS7, GAR1, ABCF3, ARFIP2, BLMH, APH1A, SCRIB, MAP3K4, NOL11, CHMP4B, DEK, DUSP6, NCAPD2, BRD7, HSD17B10, SLC9B2, STOML2, CRTAP, PGAM4, TSEN2, STK25, TSPAN4, CDC73,
STAMBP, CCNA2, TNPO1, TRIB3, ZWINT, DYNC1I2, NUCKS1, DTYMK, USP14, HAT1, GFUS, ICE1, MRPL4, NISCH, ANAPC1, PECR, BDH1, CASC3, GINS1, POGK, DNAJB14, TRAK2, RPN1, NLRP2B, LSM6,
PCNA, PSMD3, ZNF274, HADH, SKIC2, KANSL1, RBM6, DCTPP1, MANBA, PHKB, PYGL, HS2ST1, ADI1, TAF11, FAM20B, PPIP5K2, LAPTM4A, KLHDC2, CPNE3, NUP54, BUB1B, EIF4EBP1, UBE2C, ZNF266, STX4,
MSMO1, MELK, YTHDF1, EIF2D, NAA15, UQCR10, EIF3B, ENOPH1, ARL6IP1, PMPCA, SDHC, MCM3, TMEM50A, PMM2, PTCD3, POLR1D, NAE1, SEH1L, SNX6, FAIM, SSRP1, PSMF1, POMP, PSRC1, RNASE7,
COG4, CIAO2B, GTPBP8, TBC1D4, PLS3, PTTG1, MYCBP, CEBPA, RNF139, MTHFD1, LDHD, ATF6, NIPSNAP1, CTSL, MTFR1, CARS2, JUN, WDR83OS, PRPSAP1, TMED10, C2CD5, EIF6, PROS1, NUP85, MLPH,
SAP30BP, SEC61G, SS18L2, IST1, CCT5, TLCD3A, APMAP, TIPARP, ZFP36, TOP2A, RRM1, FOSL1, AZGP1, KHDC4, PCID2, MANSC1, NCAPG2, CEMIP2, STX8, HSD17B11, SH3D19, FOS, SETD6, HACD3, UTP3,
CBR1, PIGF, AHR, SLC5A6, DCTN5, FN3KRP, LAPTM4B, CDC20, PNN, NUP62, KPNA3, WAPL, NEK7, TOMM34, GCN1, YKT6, RPS4Y1, CUL4A, IDH1, POLR3K, SEC24B, TRAPPC4, LRRC40, DYNC1LI2, PSME2,
HACD2, GNL3, RAP2A, DDX19A, PGRMC2, SPTSSA, TM9SF3, UFM1, GBE1, MAD2L1, SNX5, PSMB10, COQ9, CRELD2, BIRC5, HEATR3, MINPP1, DUS1L, SECISBP2L, PON2, SPCS1, DUSP11, PFDN2, TOR1AIP2, LRRC47,
DTL, CIAPIN1, KDM3A, ANXA5, CDC16, DHX15, CYB5R3, SUMF2, BNIP3L, IBTK, ESYT1, MGST2, SNRNP25, MVP, SAMM50, CSNK2A2, TRAP1, NAP1L4, GLOD4, XPO1, TMEM33, MRPL17, GABPB1, BCS1L, COG7,
IGF2BP2, ISOC1, POLR1A, HMGCS1, AAMP, TFDP1, SPRY2, CYB5A, CMC2, PTPN6, CRYZ, DPH2, SEC61A1, EPRS1, GLRX2, JMJD6, RAN, MALT1, GET1, AKR1A1, CKLF-CMTM1, APOC1, MYBL2, SMC3, HERPUD1,
NIP7, PLOD1, SUCLG2, POLR2G, DNMT1, BYSL, ABCD3, SCFD1, ZMPSTE24, CEBPB, PALB2, TFRC, ELOF1, NOP16, LONP1, UBA2, RPL18A, TMEM186, PDS5A, PDF, RNPEP, PDXDC1, MYO10, FNBP1L, RNPS1,
SUPT16H, GCH1, ASPM, CMTR1, ESF1, SNRPC, TCEAL4, PIGN, SRSF2, ELAC2, SEC24C, ATMIN, NSG1, H2AZ1, METTL13, TIMM23, P4HA1, HSPE1, DCTD, EIF4E, METTL25B, LAP3, CCT6A, IPO5, ZCCHC2,
GATB, NXT1, ASCC2, CASP3, MMS19, BAMBI, ADSL, MYL9, PCCB, PPIE, XRCC5, CUTA, MLH1, RAI14, ACTL6A, CKS1B, TUG1, SMC6, MED28, EIF4ENIF1, RUVBL1, MPDU1, ITIH2, RBM7, ARPC5,
CERS6, RIC8A, PRRC1, USP39, IER5, AIMP1, ELAVL1, ZNF562, MCFD2, KIFBP, RTCB, UCHL3, KIF14, LAMTOR5, UCHL5, ZC3H11B, TES, SMARCA5, ZNF133, SARS1, CXADR, F3, BNIP3, NUP155, PEX19,
NDFIP1, TMEM208, MED24, PIK3CA, AUP1, CNDP2, CDC37, RMDN3, MRPS17, NCSTN, SLC25A46, MRPL57, NOLC1, LYRM1, ITFG1, AHCYL1, TENT4A, CTSH, NEMF, PPID, HAUS7, APOH, CSE1L, NDC1, CBFB,
ZDHHC4, GRSF1, BCKDK, TBC1D8, APEH, TMX1, FANCG, TM2D1, NAT10, BST2, UNC50, NPLOC4, FBXO7, G3BP2, HSPA5, AGMAT, ZWILCH, NNT, INTS12, RAD21, SLC30A9, POLR3E, RFC2, MTMR6, PCBD1,
RHOBTB1, WDR43, DDX50, APOB, LAMTOR3, ZNF593, IRS2, NOP10, LMAN2L, CAPZB, PRCC, COPB1, CHD1L, XRCC6, ETFA, PTDSS1, SNRPD2, RRAGC, VMP1, UBE2D3, UBL3, RNF19A, ETFB, RALB, U2SURP,
NUP205, HAMP, NFATC2IP, GPS1, DAAM1, YARS2, TJP2, CDKN3, PXMP2, DDX56, CHD8, HDAC3, CDK1, NME1, TUFM, EAPP, CMTM6, ELOA, PES1, ITPA, NR4A2, STIP1, SNRPE, ABT1, PHLDA2,
PPIH, PPA2, CEP192, UAP1, TAF2, ZNHIT6, MEA1, LINC02762, NPM3, SLC31A1, UBE2E3, PPP1R8, ITGAE, SNCA, TEX10, MYDGF, BZW2, CNOT7, GATC, SPTLC1, FAF2, INPP1, SEC23B, ANP32B, UBA6,
CORO1A, ATP7B, LYPLA1, EXT2, FTH1, PON3, EMC2, PUM3, DNAJA3, SNRPA, INHBE, NUP153, SMG8, CNIH1, SEC16A, ITGB2, MAPK6, THOC7, GDPD5, OSBPL9, TMEM147, PRDX5, SLC39A6, COA4, ORMDL2,
TMEM258, IFRD2, GGCT, ZNF706, SLC66A2, GLT8D1, KDELR2, MRPS27, TUBG1, LSM3, GOLGA8A, PUS1, MRM3, GTF2E1, PPP4C, MAGT1, NAV2, VPS4A, SRP54, HYOU1, HBEGF, SMPD4, FEN1, CALU, MTREX,
OGFOD1, TRAPPC6A, NOC3L, PPT1, CCNB2, MED4, CNBP, VPS26A, RNF138, CTPS1, TOMM6, FAT1, LGMN, TMEM97, SPAG4, WDR82, STARD7, ATP6V0C, PRP4K, AK2, JPT1, PRKDC, WWC2, NCK1, PRPF19,
WSB1, PFAS, PARN, TMEM214, USP8, TOR3A, AXIN1, DNAJC9, ANAPC10, STX16, SLC20A1, LUC7L2, H2AX, ORC6, ZNF26, ERC2, AKIRIN1, LAS1L, UFC1, HPS5, SSR1, ACOT9, BRIX1, PDLIM2, RFNG,
TUBB4B, ANGPTL8, PANK2, VPS35, GCHFR, WDR45B, PDCL3, B4GALT3, DCPS, B4GALT5, MAGOHB, YRDC, LOC112694756, TRIP13, ARGLU1, RPS5, LAMTOR2, DENND5A, DDIT4, CALML5, TEX2, UBE2V2, NTHL1, COASY, LASP1,
TREM2, ATP1B1, SNX17, HMGXB4, CLCN3, SRSF10, ACTR10, SLC30A1, VTA1, LMNB1, TMEM9B, RWDD3, WSB2, PRPF3, EMC3, SRSF7, THOC1, ATG101, SKIC3, RNMT, SLC16A1, METTL9, UBE2K, DDX23, NOL8,
SRPRB, TOR1AIP1, PGAP3, PRKAG1, ARL6IP5, VKORC1, DLGAP5, RSBN1, BAX, YIF1A, EIF4G1, SERPINE2, CX3CR1, LRIG1, MGAT4B, ARPC5L, NDUFS2, DNM1L, GOT2, TPX2, DHRS1, ANG, SDHA, RNASEH2A, ATP1A4,
MPHOSPH6, NDUFS1, DDX47, CKAP5, GNAI3, ZW10, CCNH, IFRD1, MAPKAPK5, LAMP1, CALR, POMGNT1, WDR12, MPST, DIABLO, MTCH2, HDHD5, DAD1, CLNS1A, ADIPOR2, SF3A3, CCT4, HDAC1, EIF2B4, PSMD6,
RAB27A, KDM5B, TTC19, NELFB, BTBD3, CDCA8, PPL, ARPC2, TPR, TPST2, TFAM, HNRNPAB, SLC52A2, TRIP12, VOPP1, EIF4B, ECD, HADHA, PLOD3, MYCBP2, ELOVL1, KIF11, GMFB, GINS2, TMED7,
USP36, CD58, CAPZA1, MT-ND5, SHMT2, IL17RB, ADNP2, GTF2A2, BNIP2, ERO1A, RACGAP1, PEBP1, USO1, TSPAN6, BFAR, HOXA5, QSOX1, MBOAT2, BMS1, ATP5PD, SDC1, USP13, TXNDC9, KDSR, TFPT,
SNRPB, PRPF4, PBX3, RARS1, EXOSC10, ZFAND1, ACOD1, LEPROTL1, PIGG, CCNB1IP1, DNAAF5, SLC67A1, CTNND1, ATP5MC3, BECN1, DBI, NCAPD3, UBE2NL, ALG5, EIPR1, POLR2H, DROSHA, ADAM10, NUDC, INHBB,
CDIPT, PLA2G12A, TRMT5, DHCR24, HSD17B7, P4HB, CD164, BAG5, ZC3H7A, GTF3C1, VTI1B, FOXK2, TP53BP2, GPR137B, LOC127933115, RPS6KA3, ABCC10, CSNK1E, PCTP, TIGAR, CHD1, POP5, DKC1, CSRP2, FBXW4,
RPL29, DCTN3, MRPL16, SKP1, DDX19B, DNAJC3, CTSA, PRPF38B, PDCD6, FOXM1, MYL12B, MANF, ERH, IL32, SPCS3, COPS4, CCT3, KIFC1, CAND1, ATP6V0B, NHP2, TTC27, S100P, COX15, LSM4,
MITF, MRPL33, RING1, CUL1, EPHX1, NUPR1, ENY2, LMBRD1, CMPK1, PPP1R3C, POLR2I, GTPBP4, ILF2, HNRNPA2B1, CGGBP1, HNRNPF, NEK4, HAUS4, ALOX5AP, STX3, RBCK1, MUL1, HNRNPDL, LOC128125822, SMN2,
IMPA1, ASXL1, RFC4, TAGLN, ADORA2B, AHCTF1, EED, GORASP2, PLOD2, GPAA1, FXN, DPM3, DDB1, SUCO, PNO1, ERCC5, UTP18, TSPAN3, ENTPD6, CLCC1, PRPF31, ERP29, INTS6, EMC7, NEDD8,
NELFE, SLC38A2, FADS2, KIF2A, PAK1IP1, SCAF11, BLOC1S1, ATP2C1, MTRR, BTAF1, KIF4A, RAB5IF, INSIG2, CARHSP1, HYAL2, ZNF426, NDUFC1, MCUB, CHFR, FBP1, OSTM1, TIPRL, TUBA4A, RBL2, MSRB1,
SDC4, ZNF432, HNRNPA3, YTHDC1, UBR5, CENPM, PSMD13, ATIC, CD59, ZCCHC8, FGG, AHSG, NOP56, PMVK, AK4, ILKAP, LRPPRC, LYPLA1-TCEA1, AGFG1, TUBB2A, MTG1, RPL13A, COMMD9, PUS7, RTRAF,
NOAZFP, KCTD12, RPS11, MAGED4B, NETO2, CEACAM5, TRIP4, BANF1, PGLS, GATAD2A, HTD2, GTF2IRD1, MICAL1, POGLUT1, LSM8, CAMK2N1, METTL22, EXOC1, MCTS1, H2AC19, RNF167, SNRPD3, TYR, CLUH, DNAJB2,
CENPE, NELFCD, LRP10, AKAP8, SRMS, TCN1, GPS2, TOX3, CH25H, HSDL2, CCT7, UBE2N, PTS, POLA2, MTX1, ARMCX6, PPRC1, CHCHD7, TSG101, PRKRA, CRLF3, HMMR, NDUFS5, SF3B1, TGFBRAP1
